BC-88-KT45_0.1uM
Homo sapiens, Harmonizome dataset NIBR DRUG-seq U2OS MoA Box Gene Expression Profiles

Dose=0.1uM, Agk-2, SIRT2;SIRT inhibitor NAD dependent targeting SIRT2 (Novartis, 2130404)

Link: https://pubchem.ncbi.nlm.nih.gov/compound/2130404
Set type: drug perturbation
Association: gene-drug perturbation associations by differential expression of gene following drug perturbation
Measurement: gene expression by RNA-seq

Increased expression (130):
RPS14, COX6B1, RPLP1, MTLN, RPS15, C19orf33, ATOX1, RPS27, RPLP2, RPL18, RPL37A, DTYMK, TMEM109, RPS19, MZT2B, NDUFC2, MT1E, TALDO1, NDUFB10, RPL18A, ROMO1, NDUFA9, RPL13A, COX8A, UQCR10,
RPS29, NAA38, CISD3, RPL28, BLVRB, RPS9, MZT2A, TMSB10, FAU, VPS28, UQCC3, ZNRD2, ANAPC11, RPL38, HSD17B10, POLR2L, LAMTOR4, TSTD1, RPS5, RPL36, RPL32, MLF2, UQCR11, NDUFA11, SSNA1,
MYL12B, RPS21, S100A2, RPL35A, PHPT1, METRN, HIGD2A, COX5B, RPL39, PRDX5, GSTP1, LGALS1, RPS10, NF2, TIMM17B, TSPO, CENPX, EDF1, RPL8, LSM2, MRPL41, PSMC3, SEM1, TOMM22, GUK1,
TBCB, DNLZ, RPSA, PSMB6, RPS18, FES, OST4, LSM7, NDUFAF8, COX6A1, POLR2F, NDUFA13, HCFC1R1, RPL37, MAP7D1, COX7A2, ECI1, OAZ1, FTL, UBC, MRPL13, MICOS13, NDUFS7, PLEKHJ1, RPL15,
SSR4, AURKAIP1, SPATA33, COMMD4, VTA1, NDUFB11, TMBIM6, RBP1, ATP5F1E, NENF, UBA52, AP1S1, ZNF90, HDGF, C12orf57, POLR2J, TFDP1, MVP, NME1, ATP5MG, MRPL14, ZNHIT1, MYDGF, TMEM9, NDUFA2,
RPL35, SNRPD2, ETFB, BLVRA, AIMP2

Decreased expression (12):
SF3B6, MAGED1, KPNB1, MYL6, SERTAD4, PRPF19, KIF5B, PPM1G, ZNF740, COPA, EI24, RBFA
